CPC009 HEPG2 6H-lamivudine-10.0
Homo sapiens, Enrichr library LINCS L1000 Chem Pert

Set type: genes differentially expressed after treatment with a drug or compound
Resource: https://clue.io/

Up-regulated or higher (56):
ABCC5, ABHD6, ABI2, ARHGAP32, CCDC30, CD74, CLEC7A, CLOCK, CMAS, COMMD8, CTSL, DTNA, DYNLT3, EIF5A, FBXO9, GALNT10, H2BC8, HAVCR1, HBB, IL13RA1, IL16, IL27RA, IQSEC3, ITGA2, JMJD7,
KDM4B, KLHL9, MTCL1, NPHS1, NPR1, NR3C1, NR4A2, NRIP2, NRIP3, PARD3, PARM1, PKLR, POLR2I, POU3F2, PPP6R1, PSG1, PSG3, PTMA, PTPN21, TALDO1, TANC2, TBC1D31, TCF21, TCP10L3, TFCP2,
TG, TJAP1, TM4SF1, TM9SF1, TOX4, ZNF10

Down-regulated or lower (30):
LST1, AQP1, ELAVL1, CDC14B, BMP7, ANGEL2, ZSCAN12, ASPH, EIF4B, ARFGAP2, B3GALT2, TJP1, ARPP19, RAP1GAP, CD47, ACBD3, MX2, FDPS, NALF2, DNTTIP2, AAK1, ATXN7L1, FXR1, BAD, CASP1,
ZNF839, CLDN7, SMAD3, ADARB1, ZYX
